Organism: Homo sapiens
Source: Harmonizome dataset Tahoe Therapeutics Tahoe 100M Perturbation Atlas
Set type: drug perturbation
Association: gene-drug perturbation associations by differential expression of gene following drug perturbation
Measurement: gene expression by RNA-seq

Increased expression (100):
PTMA FTH1 KRT18 CALM2 FTL HSPA5 TPT1 MATR3 PPP1R15A ANXA2 PABPC1 GOLGA4 HSP90AB1 YWHAZ RAD21 KMT2E ARL6IP1 RAB1A RBM39 HNRNPU MKLN1 EEF2 GNAS EPCAM TMSB4X
EIF1 CCND1 H1-0 KRT8 HMGB2 NPM1 GSTP1 SEMA3B KDM3A BHLHE40 ZNF292 SLC38A1 CANX FXR1 NAMPT RPS6 MTMR3 ANKRD11 DCBLD2 USP3 TAF1D TRA2A HSP90B1 HNRNPA2B1 UBC
TAX1BP1 HBP1 S100A6 SPAG9 YWHAE RHEB FMR1 DSPP EPS8 CTNNB1 ATP1A4 EZR RPS4X SLC25A36 ELF3 RSL1D1 KIF5B RPL19 UBR5 DYRK1A EIF4A2 SPTBN1 B4GALT5 RPL11 MKI67
EIF3A ARID4B SNX9 RPL26 S100A10 GARS1 NCKAP1 YBX1 UBE2H CALR YME1L1 CSE1L WAC RPL8 HSPD1 LMTK2 RPL18 DNAJC5 SCD ANKHD1 NDFIP1 PPP1CB RPL12 SF3B2 SET

Decreased expression (100):
MAML2, IMMP2L, PTPRN2, AGAP1, VCL, ZBTB20, CEMIP, SDK1, NCEH1, MGAT5, MACC1, GPRC5A, NFAT5, NEBL, EGR1, PCSK5, TEAD1, GMDS, PKP4, TIMP2, NDRG1, BCL2L1, STAT1, ZSWIM6, PRELID2,
SAMD4A, PARD3B, TBC1D5, PCLO, RAD51B, PTPRK, ZCCHC7, APLP2, CTNNA2, RUNX1, EXOC4, SMYD3, FAT1, MYO1E, ANKRD12, UBAP2, SNTB1, INTS6, NFIA, FRMD5, DOCK4, MBNL1, SMURF2, CTDSPL, SLC20A2,
SETX, EXT1, ANK3, MT2A, DLG1, KCNH8, ATXN1, TNFRSF21, CLDN4, TJP1, WWOX, FHL2, EGFR, MAN1A1, GBE1, NABP1, C6orf132, ZBTB38, HM13, MBD5, GOLGB1, WWC1, HIVEP2, SORBS1, ASAP1,
JARID2, ZNF638, AKAP9, WNK1, TMTC2, SYT1, TMEM47, SLCO4A1, FHIT, USP34, OSBPL10, ZHX2, VTI1A, EHBP1, HDAC4, GPHN, TGFA, PRKCA, LPP, ZNFX1, PATJ, MUC13, PDE4D, COG5, HERC4

Set: Tirabrutinib (hydrochloride)_SW1417
Tirabrutinib (hydrochloride) perturbation in SW1417 cell line (Tahoe Therapeutics)
